# A549 ENMD-2076 1ΜM 24H

Organism: Homo sapiens
Source: Enrichr library Sciplex Drug Perturbation Signatures 2025
Set type: genes differentially expressed after treatment with a drug or compound
Resource: https://jaspar.elixir.no/

Up-regulated or higher (498):
VPS13B, RXYLT1, PARD3B, ANXA13, MKNK2, ARHGDIA, ALCAM, USO1, RAB1A, VAC14, LNPEP, PCDHB16, ACBD3, TXN2, MYO10, TCP11L1, SNF8, MEIS2, AK1, FBXL5, SBNO1, NIPSNAP2, FBXL17, CLOCK, RHBDF2,
SLC38A12, WWC3, GDF15, RSF1, TRIM9, COL4A5, ETS2, BLVRB, S100A6, FLNB, MSI2, PGRMC2, CUEDC1, TNFAIP1, MAP2K6, CADM1, DNM2, EPB41L1, PACSIN2, VDAC1, OSBPL1A, TXNRD1, KRT19, TRAPPC9, HMGCS1,
MRRF, PA2G4, TM4SF1, TBCK, SLC7A5, FAT1, PPP4R2, APP, CSTPP1, TET2, AGFG1, MAP3K8, CASK, SNTB2, HNF1B, ACOX1, SGCD, FER, ABCC1, FAM174B, FGD4, KANTR, GPR137, GCNT3, DPYSL2,
CLMN, FHIT, RBM15, SULF2, EGFR, FAHD1, BCKDHB, SANBR, SEC11C, AFF1, SLC44A1, TADA2B, BBX, MRS2, MDM2, HSD17B12, ALDH1A2, LURAP1L, TSNARE1, SLC35D2, WWOX, UBL4A, LIMS1, EIF4G3, AFF4,
PICALM, IFT54, SOAT1, OSGEP, TNS3, AHNAK2, ABLIM1, MYOF, CPLANE1, PCLO, ASXL2, MOK, AKR1C3, PTPRS, NOTCH3, TIMP2, RAB10, TRAM1, GNB5, EIF1, DNHD1, SCD, PCGF5, ZNF26, ATRX,
WWTR1, WNT7B, TIGAR, CHSY1, CHST3, ELF3, ACACA, ZNF609, OAZ1, SQSTM1, SOCS6, SEC31A, MOB1A, ZC3H12C, IPMK, PATJ, SCAP, ANKRD28, SERPINE1, ITM2B, PELI2, GNAQ, RNF145, NFIL3, NADSYN1,
ARHGAP18, S100A10, ERLIN1, ST3GAL2, VPS53, HSPA1A, TAF1B, CYRIB, RUSC2, GLIS3, ATXN10, RFX7, WASHC5, ATP7A, FASN, MUSK, RPS6KA3, CTSA, SMG9, MGAT5, SCAPER, MMAB, ALDH3B1, ZNF236, RBFOX3,
CYFIP2, TGFB2, CELSR1, CARMIL1, HSD17B14, CAMK1D, ZKSCAN1, CLIC1, TM9SF3, LHFPL2, GANAB, SETD2, ACLY, EIF2B2, VPS37A, ADGRA3, LEMD2, BAZ2A, MGME1, HSPG2, RDH11, MAML3, MBD4, VEGFB, SLC25A1,
DAZAP2, FXYD5, PRKAR2A, TTBK2, KPNA6, GON4L, TCTN3, FMNL2, RGS20, EIF4G1, CYB5B, SREBF1, PHF14, CARNMT1, SASH1, HSF1, UBASH3B, BCAS3, CCND3, GALNT10, ESD, XRCC5, ZNF106, PPM1G, CUL2,
WDR45B, ZNF235, ABCC2, PIKFYVE, RORA, ARB2A, SIK3, ALDH3A1, EPB41L4A, AP1S3, SLC4A2, MGST1, NRCAM, SMYD3, KRT18, KDM3B, EML1, TBC1D5, ADAM10, RPAIN, CYP24A1, UVRAG, NCOA2, RBM26, ZNF24,
DIAPH2, RPS27L, ACSL3, TFF1, RBM20, TTC13, CPEB4, YWHAZ, RFX3, PLCH1, MAVS, KDM2A, ELOC, ERI3, BFAR, XXYLT1, ARFGEF2, UBTF, CWC22, UBE2G1, PDCD4, CHD9, COL4A3, CDC42SE2, MEGF8,
PDGFD, CCT2, BTBD7, DLG1, SCFD2, ITCH, ZFAND6, SLC35F3, TMEM135, EIF5, PCCA, PIK3CB, PSD4, PAPPA, MYO1B, SH2D4A, KCNK6, SYT1, IFFO2, PPP3CB, GOLIM4, HMOX1, NFIA, RPL8, CSNK1G1,
GPC6, PSMD11, GIT2, GLRX3, AMBRA1, YLPM1, FRS2, ABR, CPEB2, UQCR11, SPPL3, CDPF1, TNFSF15, ANKRD13C, ST8SIA4, MAPK14, TBC1D4, GSK3B, PARVB, PCNX2, PCDH9, STX8, PDXK, RTN4, RPL31,
BICC1, TAOK3, RUNDC1, BICDL1, CSNK1A1, GMDS, NR3C1, MAP1B, PTPRK, CD58, PTPRJ, MBNL1, PHLDA3, ABHD12, PIR, CHN1, NPRL3, PALLD, GCNT2, AXIN1, TNFRSF10A, BLTP3A, FARS2, CORO1C, THSD4,
GRN, HDAC2, ANXA1, NEDD4L, TNS4, ZNF292, KRT8, YTHDC1, UBTD2, GRIN2B, VCF1, IL17RA, C1RL, INPP4A, IDS, FLII, YIPF5, KSR1, HIF1A, NFE2L2, CMTM6, CKAP5, IP6K2, MYO9A, EXOC6,
SMAD6, TNFRSF10B, BRD1, REXO4, CHIC2, USP34, EDA2R, ACYP2, STAT3, MATN2, ABTB3, PPP1R7, GMCL1, ABTB2, ADCY9, R3HDM2, ZSWIM6, ASTN2, LARP4, ATP6V1H, PDIA4, SLCO3A1, ANXA4, SLC7A11, LPP,
EFL1, RTN3, LDAH, BRF1, TRAK1, MIA3, AKR1C1, HLCS, AVL9, SLC25A13, NFAT5, EMC3, ACTR1A, USP43, TRAF3, RAB11A, SSBP1, CYP4F11, DDX6, XIAP, ADAM23, INTS10, ATP8B1, SEM1, OGDH,
NDUFAF6, EXOC4, SRGAP2, SELENOO, IGFBP4, HSPA4, FIGN, UBE4A, TM4SF20, RBM47, TMEM131, ALDH1A1, KIAA1671, AOPEP, RNLS, CHCHD3, SIPA1L3, ATF7IP2, PDE3A, JAKMIP3, NUDT19, MRTFA, TMCC1, SYNE2, CADM2,
RASAL2, TP63, MCU, BCL2L1, AHNAK, FCHSD2, PFN1, EDEM1, SAMD5, ANKS1A, SLC35E2B, UBL3, ZCCHC7, EPB41, ATPAF2, VPS13C, SMURF1, IL1R1, RABGAP1, CDIN1, STIM1, UGDH, BRWD3, ATP6V1D, AKR1C2,
CHKA, PSMD1, RERE, NAMPT, EFR3A, VEZT, GGNBP2, CYP4F3, SRPK2, GPHN, FDXR, GCLM, NDUFS4, GIPC1, EIF3I, ADAMTS10, DDX1, CEP170, GULP1, IMMP2L, MARK3, TMEM164, AKR1B10

Down-regulated or lower (500):
AAK1, ABCC3, ACTG1, ADGRE5, ADNP, AFG2A, AGO2, AGR2, AGTPBP1, AHCYL1, ANAPC11, ANKIB1, ANKRD17, ANLN, ANP32A, ANP32B, ANXA2, AP1G1, AP2B1, AP3B1, ARFGEF1, ARHGAP11B, ARHGAP26, ARHGAP5, ARID2,
ARMH3, ARPC2, ASAP2, ASH1L, ASPM, ATAD2, ATAD2B, ATAD5, ATE1, ATF6, ATG10, ATG5, ATL2, ATP1B3, ATP2A2, ATXN1, ATXN7L1, BAIAP2L1, BASP1, BCLAF1, BDP1, BICD1, BIRC6, BMPR2, BPTF,
BRAF, BRCA1, BRD4, BRIP1, BTG1, C5, CA12, CACNA1D, CACNG8, CALU, CAMK2D, CAMKMT, CANX, CCDC138, CCDC57, CCDC88A, CCNY, CCT6A, CD2AP, CDC27, CDK12, CDK5RAP2, CDK6, CELF1, CENPF,
CEP128, CEP55, CEP89, CFLAR, CHD1, CHD4, CHGB, CIAO2A, CLDN2, CLIC4, CLIP2, CLPTM1, CLTC, CLU, CNKSR3, CNOT6, CNOT9, CNTNAP3B, COL5A2, COMMD1, CP, CPLX2, CPSF6, CPT1A, CRIM1,
CRK, CSGALNACT1, CSPP1, CTBP2, CTNNA1, CTNND1, CTSL, CXADR, DARS1, DCBLD2, DDRGK1, DDX10, DDX46, DDX56, DENND1A, DHDDS, DHRS3, DIAPH1, DIAPH3, DIP2B, DIS3L2, DNAAF5, DNAAF9, DOCK1, DSG2,
DTNB, E2F3, EAPP, EFNA5, EFTUD2, EHBP1, EIF2S2, EIF3A, ELF2, ELOF1, EML2, EML4, EMSY, ENAH, ENO1, EP400, ERBB3, ERC1, ERCC6L2, ERGIC3, ETF1, ETFA, EXT1, FAM107B, FAM13B,
FANCI, FANCM, FBXO11, FBXW7, FGA, FGB, FGD6, FGG, FILIP1, FN1, FNDC3A, FNDC3B, FOXK2, FOXP1, FRMD3, FRMD5, FSTL4, G3BP2, GALNT15, GAPDH, GATAD2B, GDNF, GFPT1, GLG1, GNAI3,
GOLM1, GPATCH8, GPRC5A, GRAMD1B, GRID1, GSR, GTF2I, GTF3C1, H2AZ2, HACD2, HACD3, HDLBP, HECTD4, HELZ, HIBADH, HIP1, HIPK2, HJURP, HM13, HNRNPA2B1, HNRNPUL1, HOOK3, HSP90AA1, HSP90B1, HSPA8,
HSPA9, IARS1, IER3, IGF2BP1, IGFBP3, IPO7, IQCB1, IQGAP1, IREB2, IRS2, ITFG1, ITGA6, ITGB1, ITSN1, JAK1, JARID2, JMJD1C, KANSL1, KCNT2, KDELR1, KHSRP, KIAA1958, KIF11, KIF13A, KIF14,
KIF23, KIF4A, KIF5B, KMT2C, KNL1, KNTC1, KPNA2, KPNB1, KTN1, KYNU, LARP4B, LDHA, LIMCH1, LIN9, LMBR1, LOC102724023, LOC112694756, LPGAT1, LSM14A, LUC7L, MAP3K14, MARCKS, MASTL, MCM4, MCM8,
MDFIC, MED12, MED13L, MEF2A, METTL16, MGLL, MGST3, MIPOL1, MIS18BP1, MKI67, MPG, MPHOSPH9, MTDH, MTUS1, MUC5B, MYADM, MYO19, MYO1D, N4BP2L2, NAA25, NAP1L1, NCOA1, NCOA3, NCOA7, NEDD4,
NEO1, NF1, NFX1, NOLC1, NOP58, NOSTRIN, NPC1, NPLOC4, NRP1, NSD1, NSD2, NSD3, NT5C2, NUFIP2, NUP107, NUP98, OLA1, OPHN1, P4HB, PAPOLA, PAQR5, PARP4, PBX1, PCMTD1, PDCD11,
PDE10A, PDE1C, PDE4D, PDE7B, PDE8A, PDIA5, PDIA6, PDLIM5, PDS5B, PEX14, PHF21A, PHKA2, PIK3C2A, PITPNC1, PKP4, PLD3, PLEKHA5, PLEKHA7, PM20D1, POGZ, POLK, POLR1A, POLR3C, PON3, POTEF,
PPFIA1, PPP2R5C, PPP3CA, PPP4R1, PRC1, PRKCA, PRKDC, PROSER3, PRR11, PSD3, PSMD5, PTBP3, PTGES3, PTGR1, PTK2, PTMA, PTP4A2, PTPN11, PTPN3, PUM1, PUM2, RAB2A, RAB3GAP2, RABEP1, RAD23B,
RAD51B, RAI14, RALY, RANBP17, RAPH1, RB1CC1, RBL1, RBM39, RBM4, RBM6, RFWD3, RGS3, RHOBTB1, RHPN2, RIOK3, RNF38, RPL13A, RPL18, RPL23, RPL28, RPL30, RPL6, RPL7L1, RPLP1, RPLP2,
RPS11, RPS14, RPS16, RPS2, RPS20, RPS21, RPS27, RPS3, RPS5, RRM1, RTTN, SCAF11, SCN8A, SCN9A, SEPTIN6, SETBP1, SF3B3, SGMS1, SH3PXD2B, SHANK2, SHISA5, SHTN1, SINHCAF, SIPA1L1, SIRT1,
SKIL, SKP1, SLC12A2, SLC22A3, SLC25A37, SLC2A13, SLC2A3, SLC6A16, SLK, SLTM, SMAD2, SMARCA5, SMC4, SMG1, SMIM14, SMURF2, SOS1, SPAG9, SPATS2, SPG11, SPG7, SPPL2A, SPTBN1, SRPK1, SRRM2,
SRSF10, SSH2, STAMBP, STK24, STRN, SUPT5H, SUPT6H, TACC1, TACC2, TANK, TBL1XR1, TCF25, TDG, TEAD1, TESC, TFDP2, TFPI, TGFBR2, TGOLN2, TIAL1, TJP1, TMED10, TOP2A, TOPBP1, TP53,
TPCN1, TPM4, TPT1, TPX2, TRA2A, TRA2B, TRAP1, TRAPPC8, TRIO, TRIOBP, TRIR, TRNP1, TTC17, TTLL10, TUBA1B, TUBB, TUBB4B, UACA, UBA2, UBE2D2, UBN2, UBR5, UCHL1, UGGT1, UNK,
URI1, USP36, USP47, USP9X, UTRN, VCL, VDAC2, VIM, VPS54, WAC, WDHD1, WDR43, XPO1, YAF2, YWHAQ, YY1, ZBTB20, ZBTB35, ZC3HAV1, ZCCHC8, ZDHHC17, ZMYND8, ZNF532, ZSWIM5, ZZEF1
